Organism: Homo sapiens
Source: ChEA3 benchmark signatures
Content: genes that go down after a single transcription factor is knocked out, knocked down or overexpressed (GEO study)

Genes (294):
AAR2 ABHD6 ABRAXAS1 ACYP1 ADAM17 ADGRE5 ADRB2 AKR7A3 ALG11 ANGPTL6 ANKRD46 AP1M1 APBB1IP APOBEC3B APOBEC3C ASCL1 ASF1B ATF5 ATP5F1A ATXN1 BDH1 BZW1 CAMK1 CAMKK2 CAMP
CAV1 CCDC34 CCL5 CCNC CCS CD200 CD70 CD74 CDK5 CDKN1B CDKN2D CEL CERS2 CETP CHPT1 CLEC2D CMTM7 COPG1 COPS7A CPAP CRTAP DCAF15 DCXR DDIAS DDIT4
DHRS1 DMAP1 DONSON DRC9 DTWD2 DYM E2F1 EED EEF2K EFHC1 EGR3 EIF2AK2 EIF5B EMG1 ENKD1 ENO3 ENTPD1 ETFDH EVI5 FADS1 FAIM FAM111A FAM162A FAM91A1 FBXO32
FBXO45 FCHSD2 FDPS FERMT2 FEZ1 FGGY FHL2 FLOT1 FMNL1 FOXM1 GADD45A GADD45B GDF15 GGCT GINM1 GIPC1 GNA15 GOLGA8B GPAA1 GPI GPX7 GSDMD GUCY1B1 H4C3 HABP4
HAGH HAUS2 HCG4 HDAC8 HELLS HILPDA HJURP HLA-DRA HNRNPA1P10 HNRNPA1P33 HNRNPA2B1 HNRNPA3 HPCAL1 HSPA1A HSPD1 ICAM1 ID2 IER5 IGLL1 IL17RB IL32 ILKAP INHBE IQCC IRAK2
ITPRIPL2 JUND KARS1 KBTBD2 KCNH6 KIF22 KLK1 KNL1 KNTC1 LBR LGMN LINC01018 LMOD3 LPGAT1 LRRC26 LRRC58 LY86 MAF1 MANBA MAP3K7CL MAP7D2 MAPK13 MAPK8IP3 MBD4 MCM6
MCMDC2 MEF2A METTL22 MIR1224 MIR1228 MLST8 MNS1 MORF4L2 MRPL38 MRPL4 MRPL51 MRPS18B MRS2 MT1E MXD3 MYC MYLIP MZB1 NAIF1 NCF2 NDE1 NDRG1 NDRG3 NDUFAF7 NDUFS1
NEK2 NEUROG2 NEXN NPIPB5 NSMCE3 NTMT1 NUBPL NUCKS1 OASL OSGIN2 PAAF1 PATE3 PDCD7 PDE4B PIMREG PLEK PLEKHJ1 PLP2 POGLUT1 POLE2 PORCN PPME1 PPP1R21 PRPF40A PSMD3
PSMD4 PTGES3 RAB28 RACGAP1 RAD51C RAD54L2 RALB RAN RASSF1 RBM12B REC8 RFWD3 RGS1 RIPK2 RIPOR2 RLF RNASE6 RNF122 RNF157 RNF19B RUNX3 S100A4 S100A6 SAC3D1 SART3
SAT1 SCIMP SDHA SELENOO SEM1 SERGEF SFMBT1 SGK1 SGO1 SH2B1 SH3GLB2 SHC1 SIRT2 SLC35A3 SLC35A5 SLC35E1 SLC38A5 SLC39A9 SLC44A4 SLC4A5 SLFN5 SNORA12 SNORD13 SNRPD1 SNRPD3
SNTA1 SPATA13 SPSB3 SRFBP1 ST3GAL5 STIP1 SWAP70 TBL1X TC2N TCF19 TESK2 TFG TGM2 TIPE1 TMEM140 TMEM170B TMEM181 TMOD1 TMOD3 TNFSF10 TPT1 TRMT5 TSC22D3 TSFM TSPAN31
TUBA1A TXNIP TYMS U2AF1 UBALD2 UFM1 USP33 VAMP1 VPS26C WDR26 WNT10A XIST XPOT YWHAE ZBTB22 ZC2HC1A ZC3H15 ZNF511 ZNF593

Experiment: E2F1 KD HUMAN GSE50588 CREEDSID GENE 2781 DOWN
